SLC30A7
Homo sapiens, CM4AI KOLF21J CRISPRi Gene Perturbation Atlas, Harmonizome

Up-regulated genes (239):
VN1R1, ARL17A, PSMC2, LOC124900192, SCRT1, ABCC3, TSSK4, CBLN3, FAM178B, CHAD, OR10H1, HRG, USP46, PCDHB11, NKX1-2, GRAP2, AVPI1, MBOAT4, FSHR, SCN10A, TAS2R10, CST4, SLC27A5, CCNA1, TLR4,
PTTG1IP, SLC22A16, TMIGD3, CHRND, MRPL50, CELF3, GTF2H1, PSMA8, PPA2, CASS4, ODF1, CCDC15, MEIOB, SERINC3, MYO1A, ANKRD50, MYEOV, TMEM127, A1CF, CIDEA, OXER1, FCSK, PCDHGA4, IAPP, KRT80,
SUPT20HL1, H3C15, CST7, APOBEC4, SLC46A3, ALDH3B1, OR10G7, BMPR2, FRK, FST, TSHZ1, OR1B1, ABRA, RBPJL, OSR2, LPAR5, B3GALT4, TSPAN1, CEP295NL, TCP1, MAN2A1, GPR150, FAM90A26, NOX1, CHCHD5,
HHIPL2, SCNN1G, TGM3, SIGLEC11, CYSLTR1, PRR29, PANK1, SYT15, CTXN3, ALPK3, RBBP5, ARHGAP17, SLC7A13, EPHA5, NR0B1, DOK7, PSCA, GNLY, PRICKLE4, MYL10, CAVIN2, RBM25, GNAT2, PAOX, OAS1,
PCDHB4, MCM3, CACNA1F, FOXR1, MAP3K7, MFN1, CSTPP1, RASL11A, IL12B, TMEM229B, APOD, CMPK2, DIRAS2, SLC25A13, LOC114841035, SEPTIN12, COL4A6, RFC5, SEC14L3, DLK1, SLC25A47, MPPED1, SEC61A2, STEAP4, H4C16,
KLLN, PRSS22, EEA1, UPK3A, LTF, OR14A2, PXDN, LTB, FGF23, PCDHGA3, RAB12, ADAM23, C16orf78, RGS9BP, SNAI2, DSG3, SRMS, OPRL1, IFITM2, MST1, TRADD, SCNN1B, TM4SF1, NPAP1, CPSF2,
HTD2, SRPK3, TMEM132D, PNLIPRP3, MEIG1, ENTPD7, LOC124903317, CIMAP2, LRTM1, SLX9, CDCP2, FGFR1, OSR1, RUMY3, IL4I1, TRAPPC11, KRT86, CA5A, CD8B, AREL1, NXPE4, NYX, IL2RB, SACK1C, TBX10,
PKD2L1, LHFPL7, GNRHR, MISP3, CARD9, COL11A2, SPDYE18, RHAG, PTGER1, RADX, TTLL8, ST14, TMEM61, CASQ1, ADH1B, GAD2, LIPC, PRAM1, CCDC27, FBLN7, TMC2, SLC52A1, AKR1C2, USP29, PCDHGA11,
ERAP2, GLIPR1L2, FAM240C, IL17RC, COX6A2, BEX2, CNTF, VAV1, NPNT, LOXL3, SF1, ARSH, AVPR2, CRYBB3, FAM131C, ATP10B, G6PC2, OR2A5, PXT1, PPP1R14D, PDCD1LG2, NMNAT2, GYPB, PAMR1, LRG1,
MMP10, SPMIP9, ANKRD63, CCL1, WNT7A, PRRC2B, IDH3A, FAM187B, MYOCOS, CYP3A5, NLRP14, CHD3, NDRG1, UBE2U
